Gene set: CPC006 AGS 6H-arachidonyl trifluoro-methyl ketone-80.0
Species: Homo sapiens
Database: Enrichr library LINCS L1000 Chem Pert
Set type: genes differentially expressed after treatment with a drug or compound
Resource: https://clue.io/

Up-regulated or higher (138):
A2M A4GALT AAK1 AASS ABI2 ACAA2 ACD ACOX1 ACTG1 ADAM28 ADD3 ADH5 AKAP8L AKAP9 AKR1B1 ALDOB ALG12 ALPK1 ANKRD12 ANXA2P1 ANXA2P2 ARHGAP33 ARHGAP35 ASRGL1 AURKA
BNC2 BSPRY BTD C11ORF48 C11orf71 C2CD5 C6orf62 CA14 CAPN10 CASKIN2 CAT CBLL1 CCDC144A CCDC59 CCL2 CCL25 CD163 CD81 CD93 CDC14B CDHR1 CENPC CEP76 CHMP4A CHRNA9
CILP CLN3 CMAS COL11A2 COL1A1 COQ8A CPD CPSF4 CYP2R1 CYP2W1 DBI DDX28 DICER1 DPT DVL1 DYRK2 ELAC2 EN1 ENPP1 EP300 ERLIN1 FBXL12 FBXO9 FSHB FUBP1
GAPDH GAR1 GYG2 HIVEP1 HLA-C HNF4G HNRNPA3 HNRNPAB HOMER2 HSD17B11 HSP90B1 HSPH1 HYAL4 IGHM IL22RA1 ISOC1 ITGA4 KATNA1 KCND3 KCNK5 KDM4A KNG1 KRT31 LAP3 LOC100170939
LOXL1 LYRM1 MELK METTL4 MPIG6B MZF1 NEU2 NOC2L NR0B1 NR0B2 NREP PHGDH PKP3 PLCE1 PLS1 POU5F1P4 PPARG PRCP PRKCI PSMD10 PTK2B PTPRJ RPAP1 RTCB RTN3
SLC19A4P SLC27A3 SYNGR3 TADA3 TAF4 TBC1D1 TCP10L3 TJAP1 TMEM258 UBE3B UBQLN2 VWA7 ZNF586

Down-regulated or lower (63):
- AXIN1 (axin 1)
- EFNA4 (ephrin A4)
- CARTPT (CART prepropeptide)
- ASMT (acetylserotonin O-methyltransferase)
- GNAI3 (G protein subunit alpha i3)
- LPGAT1 (lysophosphatidylglycerol acyltransferase 1)
- FBN1 (fibrillin 1)
- CHKA (choline kinase alpha)
- ECEL1 (endothelin converting enzyme like 1)
- HSPA1A (heat shock protein family A (Hsp70) member 1A)
- VPS72 (vacuolar protein sorting 72 homolog)
- POP4 (POP4 ribonuclease P/MRP subunit)
- PCM1 (pericentriolar material 1)
- C9 (complement C9)
- HLA-DPA1 (major histocompatibility complex, class II, DP alpha 1)
- ATXN7L1 (ataxin 7 like 1)
- OXCT1 (3-oxoacid CoA-transferase 1)
- SMNDC1 (survival motor neuron domain containing 1)
- SOD2 (superoxide dismutase 2)
- NRF1 (nuclear respiratory factor 1)
- FAM135A (family with sequence similarity 135 member A)
- BMP3 (bone morphogenetic protein 3)
- CAPRIN2 (caprin family member 2)
- CDK10 (cyclin dependent kinase 10)
- BRD4 (bromodomain containing 4)
- DCAF8 (DDB1 and CUL4 associated factor 8)
- CTAG2 (cancer/testis antigen 2)
- BMP7 (bone morphogenetic protein 7)
- ASAP3 (ArfGAP with SH3 domain, ankyrin repeat and PH domain 3)
- ITCH (itchy E3 ubiquitin protein ligase)
- ATP6V0A2 (ATPase H+ transporting V0 subunit a2)
- HLA-DMA (major histocompatibility complex, class II, DM alpha)
- IKBKE (inhibitor of nuclear factor kappa B kinase subunit epsilon)
- ARHGAP26 (Rho GTPase activating protein 26)
- GNG12 (G protein subunit gamma 12)
- LINC01565 (long independently transcribed non-coding RNA 1565)
- EGFR (epidermal growth factor receptor)
- DSC3 (desmocollin 3)
- DHX29 (DExH-box helicase 29)
- ELF4 (E74 like ETS transcription factor 4)
- CALU (calumenin)
- HEATR1 (HEAT repeat containing 1)
- MAP3K12 (mitogen-activated protein kinase kinase kinase 12)
- RREB1 (ras responsive element binding protein 1)
- HDGFL3 (HDGF like 3)
- SPINK2 (serine peptidase inhibitor Kazal type 2)
- DCTN1 (dynactin subunit 1)
- CCZ1 (CCZ1 vacuolar protein trafficking and biogenesis associated)
- LSR (lipolysis stimulated lipoprotein receptor)
- SRC (SRC proto-oncogene, non-receptor tyrosine kinase)
- STAT5B (signal transducer and activator of transcription 5B)
- RXYLT1 (ribitol xylosyltransferase 1)
- HSPA13 (heat shock protein family A (Hsp70) member 13)
- CRYZ (crystallin zeta)
- ALOX5 (arachidonate 5-lipoxygenase)
- ZNHIT2 (zinc finger HIT-type containing 2)
- ABHD2 (abhydrolase domain containing 2, acylglycerol lipase)
- TNFRSF4 (TNF receptor superfamily member 4)
- ZNF79 (zinc finger protein 79)
- ZNHIT6 (zinc finger HIT-type containing 6)
- RFPL2 (ret finger protein like 2)
- DAXX (death domain associated protein)
- CCL18 (C-C motif chemokine ligand 18)
